Gene set: BRD-A18497530_EI-293_A549_24.0_h_10.0_um
Species: Homo sapiens
Database: Harmonizome dataset LINCS L1000 CMAP Signatures of Differentially Expressed Genes for Small Molecules
Set type: small molecule perturbation
Association: gene-small molecule associations by differential expression of gene following small molecule perturbation
Measurement: gene expression by L1000 assay

Increased expression (108):
- 1060P11.3
- ALB (albumin)
- ALDH5A1 (aldehyde dehydrogenase 5 family member A1)
- ANGPTL2 (angiopoietin like 2)
- ASPN (asporin)
- ATF3 (activating transcription factor 3)
- BLNK (B cell linker)
- CACNA2D2 (calcium voltage-gated channel auxiliary subunit alpha2delta 2)
- CADM1 (cell adhesion molecule 1)
- CCL4 (C-C motif chemokine ligand 4)
- CD52 (CD52 molecule)
- CD74 (CD74 molecule)
- CEP57 (centrosomal protein 57)
- CEP70 (centrosomal protein 70)
- CFB (complement factor B)
- CHN2 (chimerin 2)
- CKB (creatine kinase B)
- CLCA1 (chloride channel accessory 1)
- CLCA4 (chloride channel accessory 4)
- COBLL1 (cordon-bleu WH2 repeat protein like 1)
- COL10A1 (collagen type X alpha 1 chain)
- COL11A1 (collagen type XI alpha 1 chain)
- COL1A2 (collagen type I alpha 2 chain)
- COL3A1 (collagen type III alpha 1 chain)
- CPE (carboxypeptidase E)
- CTSZ (cathepsin Z)
- CXADR (CXADR cell adhesion molecule)
- CYP2J2 (cytochrome P450 family 2 subfamily J member 2)
- DIPK1A (divergent protein kinase domain 1A)
- DMD (dystrophin)
- DPYSL3 (dihydropyrimidinase like 3)
- ECM1 (extracellular matrix protein 1)
- EFHD1 (EF-hand domain family member D1)
- EPB41L3 (erythrocyte membrane protein band 4.1 like 3)
- EPCAM (epithelial cell adhesion molecule)
- ERBB4 (erb-b2 receptor tyrosine kinase 4)
- ESR1 (estrogen receptor 1)
- ESRP1 (epithelial splicing regulatory protein 1)
- FABP1 (fatty acid binding protein 1)
- FEZ1 (fasciculation and elongation protein zeta 1)
- FHL1 (four and a half LIM domains 1)
- FILIP1L (filamin A interacting protein 1 like)
- FOXF1 (forkhead box F1)
- FRY (FRY microtubule binding protein)
- GADD45B (growth arrest and DNA damage inducible beta)
- GAGE3
- GLUL (glutamate-ammonia ligase)
- GOLGA8A (golgin A8 family member A)
- GPNMB (glycoprotein nmb)
- GREM1 (gremlin 1, DAN family BMP antagonist)
- HLA-B (major histocompatibility complex, class I, B)
- HLA-C (major histocompatibility complex, class I, C)
- HSD17B6 (hydroxysteroid 17-beta dehydrogenase 6)
- IFITM1 (interferon induced transmembrane protein 1)
- IFITM3 (interferon induced transmembrane protein 3)
- IGFBP5 (insulin like growth factor binding protein 5)
- IRF6 (interferon regulatory factor 6)
- ISG15 (ISG15 ubiquitin like modifier)
- ISYNA1 (inositol-3-phosphate synthase 1)
- JCAD (junctional cadherin 5 associated)
- KCNS3 (potassium voltage-gated channel modifier subfamily S member 3)
- KCTD20 (potassium channel tetramerization domain containing 20)
- KLF9 (KLF transcription factor 9)
- KRT19 (keratin 19)
- LUM (lumican)
- MEIS1 (Meis homeobox 1)
- MFAP5 (microfibril associated protein 5)
- MMP12 (matrix metallopeptidase 12)
- MPZL2 (myelin protein zero like 2)
- MS4A12 (membrane spanning 4-domains A12)
- MXI1 (MAX interactor 1, dimerization protein)
- MXRA5 (matrix remodeling associated 5)
- NR4A2 (nuclear receptor subfamily 4 group A member 2)
- ORM1 (orosomucoid 1)
- PCK1 (phosphoenolpyruvate carboxykinase 1)
- PDLIM3 (PDZ and LIM domain 3)
- PLAT (plasminogen activator, tissue type)
- POSTN (periostin)
- PTGS1 (prostaglandin-endoperoxide synthase 1)
- PTPRD (protein tyrosine phosphatase receptor type D)
- RARRES2 (retinoic acid receptor responder 2)
- RGS5 (regulator of G protein signaling 5)
- ROBO1 (roundabout guidance receptor 1)
- RUNX1T1 (RUNX1 partner transcriptional co-repressor 1)
- SCARB2 (scavenger receptor class B member 2)
- SOCS2 (suppressor of cytokine signaling 2)
- SOX17 (SRY-box transcription factor 17)
- SPON1 (spondin 1)
- STC1 (stanniocalcin 1)
- STON1 (stonin 1)
- SULF1 (sulfatase 1)
- SUSD4 (sushi domain containing 4)
- TF (transferrin)
- THBS1 (thrombospondin 1)
- THBS2 (thrombospondin 2)
- TIMP3 (TIMP metallopeptidase inhibitor 3)
- TKTL1 (transketolase like 1)
- TRPS1 (transcriptional repressor GATA binding 1)
- TSPAN12 (tetraspanin 12)
- TYROBP (transmembrane immune signaling adaptor TYROBP)
- VGLL1 (vestigial like family member 1)
- VTCN1 (V-set domain containing T cell activation inhibitor 1)
- WFDC1 (WAP four-disulfide core domain 1)
- WSB1 (WD repeat and SOCS box containing 1)
- ZFPM2 (zinc finger protein, FOG family member 2)
- ZNF331 (zinc finger protein 331)
- ZNF91 (zinc finger protein 91)
- ZSCAN18 (zinc finger and SCAN domain containing 18)

Decreased expression (180):
SLC16A3, RPL36AL, AK1, CTDNEP1, AKR1B10, BTBD3, MARCKSL1, TSKU, ALDH2, FOLR1, SCAND1, LY6D, BLVRA, SYNCRIP, UBE2C, PANK2, KDM5D, KRT14, CXCL1, TRIM28, LAMB1, NPY1R, ARFIP2, HMOX1, SUV39H1,
SEPTIN9, SERPINB5, MTUS1, POLE2, FASTKD5, PRKCZ, PUF60, NUP62, CDC20, KRT7, TNPO1, FGG, PMP22, RNPS1, SNX5, KRT81, MARCKS, FUS, AKR1C1, TUBB3, DDX39A, PRPS2, SNRPB2, PSMD3, SLC25A11,
AMD1, EIF1AY, RAP1GAP, UBE2Z, KLK11, RNF167, DDX10, CXCL5, SERBP1, TMEM97, DKK1, CST3, ACOT9, IMPA2, TAX1BP3, S100P, SMOX, ADGRG2, TNFRSF10B, EFHD2, LASP1, ALDH3A2, GCNT3, GSPT2, TOP2A,
PNP, BAG3, PCNA, PRMT1, CALM1, ALDH3A1, TSPYL5, HPCAL1, ALDH1A1, EZH2, ALCAM, TBL1X, PACSIN2, CRYBG1, HMGCS1, STX1A, NFIB, CA12, FXYD2, SOX9, AP2B1, OXA1L, JPT1, IGFBP4, PWP1,
PKM, JMJD6, MALL, RGS2, CDC42EP4, RRBP1, WWTR1, HEATR1, TXLNA, UBE2S, BLVRB, CENPB, ACSL1, TUBA4A, PRKCA, TMEM11, TRAPPC3, AKR1C2, CCNA2, PCDH9, CCNB2, NEFL, AKR1C3, H1-10, DCK,
TFPI, DUSP4, LMNA, MLPH, SNRPB, PLK1, SERPINB3, SFN, CTSH, BEX1, GLRX, GRWD1, CLTA, MID1IP1, NKX3-1, AKAP7, MAGED1, MYBPC1, PFKP, ANXA5, GABRP, MAPKAPK2, FABP5, TRIM16, ACTN1,
CDC25B, DPYSL2, UQCRFS1, ABCC3, NSFL1C, EEF1D, COMMD4, ME1, G6PD, SLC35B1, MIA, CLTC, MUC5B, HSPA8, ATP1B1, RAE1, TFB2M, GTPBP8, PHB1, GLOD4, KRT10, GPX2, RAB5C, TIMM9, TCN1,
USP22, RXYLT1, IDI1, LRRC59, TMX4
